# CPC014 A375 6H-s1266-10.0

Organism: Homo sapiens
Source: Enrichr library LINCS L1000 Chem Pert
Set type: genes differentially expressed after treatment with a drug or compound
Resource: https://clue.io/

Up-regulated or higher (29):
ABR, ACTL7A, ADAM23, ALG12, ANKMY1, AP2S1, APBA1, ARL2BP, ATP2B1, ATP6V0E1, BAHCC1, BBS4, CHRNG, DECR1, EDNRB, ERG, FBXO9, GGCX, GOLGA1, IFNA2, KCNMA1, KDELR2, KRT84, LDB3, MYCBP2,
MYO1F, NR4A3, PUM2, SGF29

Down-regulated or lower (35):
- ABCA5 (ATP binding cassette subfamily A member 5)
- APEH (acylaminoacyl-peptide hydrolase)
- BATF (basic leucine zipper ATF-like transcription factor)
- C1orf56 (chromosome 1 open reading frame 56)
- CCDC92 (coiled-coil domain containing 92)
- CHL1 (cell adhesion molecule L1 like)
- COPS7B (COP9 signalosome subunit 7B)
- COPS8 (COP9 signalosome subunit 8)
- COPZ2 (coat protein complex I subunit zeta 2)
- CPOX (coproporphyrinogen oxidase)
- CTSD (cathepsin D)
- CXCR4 (C-X-C motif chemokine receptor 4)
- DMC1 (DNA meiotic recombinase 1)
- DOCK9 (dedicator of cytokinesis 9)
- DSG2 (desmoglein 2)
- DSN1 (DSN1 component of MIS12 kinetochore complex)
- DUSP4 (dual specificity phosphatase 4)
- EIF1 (eukaryotic translation initiation factor 1)
- FAT2 (FAT atypical cadherin 2)
- GINS3 (GINS complex subunit 3)
- GOSR2 (golgi SNAP receptor complex member 2)
- GRB10 (growth factor receptor bound protein 10)
- HMOX1 (heme oxygenase 1)
- HOXD10 (homeobox D10)
- HSPH1 (heat shock protein family H (Hsp110) member 1)
- IGHM (immunoglobulin heavy constant mu)
- ITGB4 (integrin subunit beta 4)
- KXD1 (KxDL motif containing 1)
- MELK (maternal embryonic leucine zipper kinase)
- MPP3 (MAGUK p55 scaffold protein 3)
- PCLAF (PCNA clamp associated factor)
- RETREG2 (reticulophagy regulator family member 2)
- RFC2 (replication factor C subunit 2)
- SCP2 (sterol carrier protein 2)
- SMC4 (structural maintenance of chromosomes 4)
